Organism: Homo sapiens
Source: Enrichr library Disease Perturbations from GEO
Set type: genes differentially expressed in disease samples or models against controls
Resource: http://www.ncbi.nlm.nih.gov/geo/

Up-regulated or higher (345):
ABCA6, ABCC13, ABCC4, ACOX2, ACSS3, ACTG2, ADGRE2, AGT, AHSA2P, AIF1, ALB, ALDH1L1, AMACR, AMBP, AMPD3, ANKRD20A12P, ANKRD20A9P, ANKRD37, ANO1, ANO6, APMAP, APOA2, APOB, APOBEC3A, APOBEC3B,
APOBEC3D, APOC1, APOE, APP, AQP8, ATG14, ATP1B3, ATP6AP1L, BAMBI, BBS2, BEX1, BIRC3, BLVRA, BTC, C11orf68, C1orf54, C1QA, C1QB, C22orf23, C4BPA, CA4, CALHM6, CASC9, CBX8, CCL11,
CCL20, CCL23, CCNB2, CCNO, CD177, CFB, CFL2, CHI3L1, CHRDL2, CLC, CLIP4, CMTM1, CNRIP1, COL3A1, CPVL, CPXM2, CREBRF, CRYAA, CTAGE10P, CTSL, CTSS, CTSV, CXCL1, CXCL8, CYAT1,
CYP2A7P1, CYP2C18, CYP2C9, DACT2, DAO, DEPDC7, DEPP1, DHDH, DHRS2, DKK1, DMKN, DMWD, DNASE1L3, DSC1, DTX4, DYRK3, DZIP1L, EDN2, EGFR, EGLN3, EIF3J-DT, ENTREP2, EPS8, FABP6, FAM167A-AS1,
FAM234B, FBXO32, FCGR1BP, FGFR2, FGG, FGL2, FKBP10, FLRT3, FLVCR1-DT, FMR1, FNDC4, FOXC1, FTHL17, FTL, G0S2, GAA, GALC, GALNT14, GAS5, GBA3, GPNMB, GRB10, GSDME, GSTT1, GTSF1,
GUCA2B, H2BC10, H2BC3, H2BC4, H2BC7, H2BC8, HBA1, HBG1, HBP1, HEPACAM2, HHEX, HLA-DRB5, HOMER1, HOXA11-AS, HP, HRCT1, HSD17B2, HSD3B1, HSPB3, IFIT1, IFIT2, IGFALS, IGFBP1, IGFBP2, IGFBP7,
IGHA1, IGHG4, IGHM, IGHV3-30, IGHV3-48, IGHV5-78, IGK, IGKV1-5, IGKV1D-13, IGKV3-20, IGLL1, IGLL5, IGLV@, IL1B, IL20RA, INKA1, ISG15, ITM2B, JSRP1, KANSL1-AS1, KIAA1656, KLHDC2, KLK12, KY, L1TD1,
LCE2A, LDHA, LDHD, LEPROT, LILRB3, LIN7A, LIPA, LOC100422737, LOC100507022, LOC401127, LPIN3, LPXN, LRP4, LY6K, LYPD5, LYZ, MAB21L2, MAGEA10, MAGI1, MCOLN2, MELTF-AS1, MIR4435-2HG, MMP1, MMP3, MMP7,
MRI1, MS4A12, MS4A4A, MS4A7, MT2A, MTG1, MUC13, MX1, MYRF-AS1, NAAA, NAIP, NCF2, NEAT1, NHERF4, NPTX2, NQO1, NR0B1, NR2F1, NRTN, NTRK2, NTS, NUP205, NWD2, OLMALINC, P2RX4,
P2RY12, PABPC1, PABPC3, PAIP2, PCDHA5, PCYOX1, PDE8B, PDGFC, PDGFRA, PDZK1IP1, PGCKA1, PIK3R3, PITX2, PLA2G7, PLCB4, PLCE1-AS2, PNLIPRP2, PODXL, POLI, POU2AF3, PRAME, PRAP1, PRCP, PROM1, PRSS23,
PRUNE2, PTGR1, PTPN20, PTPRN2, PTPRR, RASD1, RBP7, RHAG, RIPK1, RNASET2, RNF130, RNF152, RPL39L, RPS3, RPS4Y1, RPSAP52, RSAD2, SAA4, SAMD10, SAMD9L, SARAF, SAT1, SECTM1, SELENOP, SEMA5A,
SERPINF1, SERPINI1, SGK2, SIRAL2, SLC16A9, SLC22A4, SLC25A21, SLC3A1, SLC46A3, SLC49A4, SLC51A, SLC60A1, SLC9A3-OT1, SLC9A9, SMARCAD1, SMYD3, SNHG32, SOX9-AS1, SPANXA1, SPANXD, SPARCL1, SPINK4, SPON2, SRD5A1, STAT6,
STK31, STYXL2, SULT1B1, TASL, TGFBI, TIMD4, TK2, TLR3, TMED10P1, TMEM140, TMEM37, TMEM42, TMEM61, TMSB4X, TNFAIP2, TRAP1, TRIM22, TRMT10B, TTC1, TTLL3, TTTY15, TUBB4A, TYRP1, UNC5CL, UTS2,
VAMP2, VCX, VCX3A, VHRT, VSIG4, WASHC1, ZIC1, ZNF117, ZNF266, ZNF354A, ZNF429, ZNF43, ZNF484, ZNF556, ZNF595, ZNF697, ZNF83, ZNF85, ZNF92, ZP2

Down-regulated or lower (255):
AASS, ACAT2, AGR2, AKR1B10, ANGPTL1, APCDD1L, APH1A, ARF6, ARHGAP15, ARL14, ATP1A2, ATP2B1, BAGE4, BATF2, BCOR, BIK, BMAL1, BMP2, BRCA2, BRINP3-DT, C9orf43, CAB39L, CABP7, CALCR, CAPN1,
CAPN6, CCDC187, CCDC66, CCNB1, CCND2, CCR7, CD2, CD52, CD6, CD8A, CDC20, CDC25C, CDX1, CHORDC1, CHRNA3, CIAO2B, CKMT1B, CLDN3, CLDN7, CLINT1, COXFA4L3, CRYZ, CTAGE15, CTSZ, CWF19L1,
CXorf65, CYP1B1, DCDC2, DDX56, DEFA6, DKC1, DNA2, DNALI1, DPP10-AS1, EGR1, EIF2S1, EML3, EPHA2, ERAP1, ERAP2, ERLN, ETHE1, FABP1, FABP5, FCER1A, FCER2, FGFBP2, FHDC1, FICD, FOS,
FOXJ2, FSBP, FSTL3, GBP3, GCNT3, GJB2, GLDN, GLIPR2, GLRX2, GNE, GTPBP4, H1-10, H1-5, H1-6, HAUS5, HEY2, HNRNPH2, HNRNPUL2, HOTAIR, HOXB13, HPDL, ID1, INSL5, IPO7, IRAK1BP1,
ITLN1, JAKMIP1, JAML, KCNMB4, KDM4D, KIAA0485, KIF18A, KIF20B, KLRC2, KLRK1, KRABD1, KRT20, KRT8P41, LAD1, LAMP1, LCK, LCMT2, LGALS2, LGALS4, LINC00926, LINC01521, LINC03156, LIPH, LMNA, LOC100130476,
LOC100505912, LOC101929762, LOC114224, LOC202025, LOC642236, LPAR2, LPL, LRRC1, LRRC2, LYPLA2, MAT2A, MBD2, MBD3, METTL21A, MISO1, MIX23, MKI67, MLYCD, MND1, MRPL44, MRPS21, MST1, MUC1, MYOM2, NBEAL1,
NHSL1, NOTCH1, NPY1R, NPY5R, NUDT18, NUPR2, ORC1, OXCT1, PARPBP, PASD1, PBK, PCSK9, PDE9A, PEG3, PEX1, PHF21A, PHLDA2, PLA2G2A, PLAAT3, PLAG1, PLEK2, PLIN2, PLP1, POU4F3, PPAT,
PPP6R1, PRAC1, PRB2, PRKAA2, PRMT2IP, PTGR2, PUSL1, RARRES1, RBM28, REG1A, REG1B, RELN, RHOD, RIBC2, RNF112, RRS1, S100A14, S100B, SAMD3, SASS6, SCG2, SEMA3D, SETD1A, SI, SLC10A4,
SLC39A7, SMLR1, SNHG8, SPC25, SPINK1, SPINK5, SQOR, SST, ST6GALNAC6, ST8SIA1, STX7, SURF4, SVOP, SYT10, TBC1D10C, TBC1D19, TCEANC2, TCL1A, TFRC, TGFB2-OT1, TGM1, TGM4, THOC1, TIMM10, TIMM44,
TLCD3A, TM9SF3, TNFRSF12A, TNFRSF25, TNS4, TOR4A, TPO, TRAF3IP3, TRAPPC2, TSPYL5, TTLL12, TUSC3, TWNK, U2AF2, UGDH, UGT2A3, UTP20, VDR, VPS18, WDR76, XIST, XKR4, YWHAZ, ZBTB16, ZC3H7B,
ZNF605, ZNF649, ZNF671, ZNF829, ZNHIT6

Gene set: ulcerative colitis DOID-8577 human GSE11223 sample 585
Study: GSE11223
